# Markers Present In Micro CSS Microglia Cells PMID26727548

Organism: Homo sapiens
Source: Enrichr library HDSigDB Human 2021
Set type: gene signatures collected for Huntington's disease research
Resource: https://www.hdinhd.org/

Genes (27):
ABI3 HK2 GPR34 MPEG1 FCGR2B INPP5D TMEM119 CD53 SUSD3 SIGLEC6 CSF1R P2RY13 ITGAM TREM2 AIF1 CX3CR1 SPARC NCKAP1L FCGR2A CD14 FLI1 C1QB C1QC C1QA LY86
FCGR2C CD33

Study: PMID:26727548
